Organism: Homo sapiens
Source: Enrichr library LINCS L1000 Chem Pert
Set type: genes differentially expressed after treatment with a drug or compound
Resource: https://clue.io/

Up-regulated or higher (62):
- AAK1 (AP2 associated kinase 1)
- ACSF2 (acyl-CoA synthetase family member 2)
- ADAM11 (ADAM metallopeptidase domain 11)
- ADARB1 (adenosine deaminase RNA specific B1)
- ADD3 (adducin 3)
- AIMP1 (aminoacyl tRNA synthetase complex interacting multifunctional protein 1)
- AP3S2 (adaptor related protein complex 3 subunit sigma 2)
- APRT (adenine phosphoribosyltransferase)
- ARHGAP33 (Rho GTPase activating protein 33)
- ASAP2 (ArfGAP with SH3 domain, ankyrin repeat and PH domain 2)
- BNIP3 (BCL2 interacting protein 3)
- CCHCR1 (coiled-coil alpha-helical rod protein 1)
- CD209 (CD209 molecule)
- CDC14B (cell division cycle 14B)
- CDC42 (cell division cycle 42)
- CLEC7A (C-type lectin domain containing 7A)
- CMAS (cytidine monophosphate N-acetylneuraminic acid synthetase)
- COL1A1 (collagen type I alpha 1 chain)
- CUL9 (cullin 9)
- CXXC1 (CXXC finger protein 1)
- DNTTIP2 (deoxynucleotidyltransferase terminal interacting protein 2)
- DPT (dermatopontin)
- DTNB (dystrobrevin beta)
- EIF4B (eukaryotic translation initiation factor 4B)
- EIF5A (eukaryotic translation initiation factor 5A)
- ENPP1 (ectonucleotide pyrophosphatase/phosphodiesterase 1)
- ERBIN (erbb2 interacting protein)
- FAH (fumarylacetoacetate hydrolase)
- FFAR2 (free fatty acid receptor 2)
- GABRA4 (gamma-aminobutyric acid type A receptor subunit alpha4)
- HAUS5 (HAUS augmin like complex subunit 5)
- HBB (hemoglobin subunit beta)
- HMOX1 (heme oxygenase 1)
- HTR5A (5-hydroxytryptamine receptor 5A)
- IFNAR1 (interferon alpha and beta receptor subunit 1)
- ITGA8 (integrin subunit alpha 8)
- JUND (JunD proto-oncogene, AP-1 transcription factor subunit)
- KIF22 (kinesin family member 22)
- KLHL26 (kelch like family member 26)
- LHX1 (LIM homeobox 1)
- LITAF (lipopolysaccharide induced TNF factor)
- LRFN4 (leucine rich repeat and fibronectin type III domain containing 4)
- MVB12B (multivesicular body subunit 12B)
- NHLRC2 (NHL repeat containing 2)
- NR3C1 (nuclear receptor subfamily 3 group C member 1)
- NRG1 (neuregulin 1)
- OTUB1 (OTU deubiquitinase, ubiquitin aldehyde binding 1)
- OXA1L (OXA1L mitochondrial inner membrane insertase)
- PIH1D1 (PIH1 domain containing 1)
- PPAN (peter pan homolog)
- PTK2B (protein tyrosine kinase 2 beta)
- PTMA (prothymosin alpha)
- PTPN21 (protein tyrosine phosphatase non-receptor type 21)
- SMC3 (structural maintenance of chromosomes 3)
- STX1A (syntaxin 1A)
- TAF4 (TATA-box binding protein associated factor 4)
- TAOK2 (TAO kinase 2)
- TBC1D1 (TBC1 domain family member 1)
- TCFL5 (transcription factor like 5)
- TP53BP1 (tumor protein p53 binding protein 1)
- TPI1 (triosephosphate isomerase 1)
- ZBTB35 (zinc finger and BTB domain containing 35)

Down-regulated or lower (91):
TMEM258 CEP85 ZPBP GRIA3 COCH PRR5 ZRSR2 ZNF839 GBE1 BZW1 CDC40 RAB11FIP2 AKAP13 SLC2A6 POLR1HASP EXOSC2 TBPL1 CFLAR ATXN2L COPB2 CORIN BCL6 ATP2A3 GPX7 EHD1
ATP5MG AKTIP NEU2 NRTN TGFBR2 DEXI TRAM2 FAHD2A ZNHIT3 CALM1 ZSCAN16 FPGS LDB3 AKR1C3 ZNF79 GABRP ZYX ZNF84 SGCB ZNF783 NOP14-AS1 ATXN10 CHEK2 PCDH1 LYRM1
KAZALD1 ZZEF1 ATG12 ZNF287 ZSCAN12 CRB1 MELK P4HTM PRKACA ALDH6A1 SNHG20 MIF FOLH1 FEV DNPH1 ZNHIT6 PTPRC BTG1 RRN3 CASP10 ARL1 RBKS OXCT1 EML3 GHRHR
ACOT7 GCNT3 LMO4 CALCOCO1 PPP2R5D CENPC EFCAB11 ZNHIT2 CDK1 FRS3 CNTFR ZNHIT1 EDDM3B ATP6V1D ATF7IP POU3F2

Gene list: CPC006 SKLU1 6H-azd8055-10.0
